Organism: Homo sapiens
Source: Harmonizome dataset NIBR DRUG-seq U2OS MoA Box Gene Expression Profiles
Set type: drug perturbation
Association: gene-drug perturbation associations by differential expression of gene following drug perturbation
Measurement: gene expression by RNA-seq

Increased expression (14):
PPDPF, RHOG, COPZ1, MYL2, RPL31, MORF4L2, GRINA, CDC20, SPATA19, RACK1, DEPP1, PITX1, ADRM1, PRRX2

Decreased expression (1):
- DPM1 (dolichyl-phosphate mannosyltransferase subunit 1, catalytic)

Set: BE-24-LQ28_1uM
Dose=1uM (Novartis)
